# BRD-K74486276_-666_HT29_6.0_h_10.0_um

Organism: Homo sapiens
Source: Harmonizome dataset LINCS L1000 CMAP Signatures of Differentially Expressed Genes for Small Molecules
Set type: small molecule perturbation
Association: gene-small molecule associations by differential expression of gene following small molecule perturbation
Measurement: gene expression by L1000 assay

Increased expression (29):
ADD3 ADH1B AHNAK C6orf62 CD36 CEBPA CYP51A1 DDIT4 EBP ELOVL5 ELOVL6 FABP4 FASN GLIPR1 GNG12 HMGCR HMGCS1 IDI1 INSIG1 LAMB1 RPS11 SCD SERPINE2 SLC1A1 SLC20A1
SRPX STEAP1 TMEM97 TMT1A

Decreased expression (12):
- TOR1A (torsin family 1 member A)
- HLA-DQA1 (major histocompatibility complex, class II, DQ alpha 1)
- GEM (GTP binding protein overexpressed in skeletal muscle)
- SNX7 (sorting nexin 7)
- P3H2 (prolyl 3-hydroxylase 2)
- AKAP8 (A-kinase anchoring protein 8)
- IGLL3P (immunoglobulin lambda like polypeptide 3, pseudogene)
- ENPP2 (ectonucleotide pyrophosphatase/phosphodiesterase 2)
- GATA2 (GATA binding protein 2)
- 1060P11.3
- CA2 (carbonic anhydrase 2)
- CPA3 (carboxypeptidase A3)
